Gene list: mephenesin
Species: Homo sapiens
Database: Harmonizome dataset LINCS L1000 CMAP Chemical Perturbation Consensus Signatures
Set type: small molecule perturbation
Association: gene-small molecule associations by differential expression of gene following small molecule perturbation
Measurement: gene expression by L1000 assay

Increased expression (12):
EPHB2, VPS35, EGF, ZNF587, UBQLN4, TBP, DLD, RPL26, MSRB1, MNAT1, H1-6, ZNF721

Decreased expression (7):
- NFKBIB (NFKB inhibitor beta)
- CANT1 (calcium activated nucleotidase 1)
- TSPAN4 (tetraspanin 4)
- APLNR (apelin receptor)
- ITGB1 (integrin subunit beta 1)
- TNFRSF21 (TNF receptor superfamily member 21)
- UGT8 (UDP glycosyltransferase 8)
